Silenced gene: TMBIM4
Species: Homo sapiens
Database: CM4AI KOLF21J CRISPRi Gene Perturbation Atlas, Harmonizome

Up-regulated genes (260):
RNF183 IL11 NAP1L3 GALNT9 PRDM12 OR56A3 CPM TCP11 CHCT1 FADS1 PLEKHA5 TRPC5OS LURAP1L GSTM2 SEMA3B AJM1 C2orf78 PLAAT4 ZSCAN22 NLRP7 IRX4 IL40 TSGA13 OR2AT4 DXO
HACE1 ZNF251 PKN2 HEATR9 HJV PCDH12 YJU2B C10orf105 TDRD10 ADGRD1 SERTAD3 FAT2 SLC5A2 OXT ARHGAP20 SF3B2 CYP3A43 CACNG4 ECM1 KCNE2 HSPA6 WFDC8 HCLS1 PDK1 NFAM1
LNX2 PTP4A1 BMP5 BLACAT1 SLC4A9 KLF14 GJD4 ZNF282 PKHD1L1 CADM2 ALOXE3 LDB3 GNAT3 RSPH10B2 CCN5 TIGD3 PRR4 RIIAD1 PROZ ESR1 GRB10 FMO3 CD28 GADL1 ELF4
GAPDHS PHLPP1 DMWD LY6G5C EIF2D CD4 FAM186A TFEB SPINT4 CTCF PLIN4 C1orf105 ZFYVE27 S100A1 TM4SF4 SPIN1 EIF2A LRCOL1 MEOX2 PEAR1 RASA4 CUEDC1 IKZF4 SPMIP8 ACOT6
NPFFR1 CTXND1 OR9Q1 CAVIN2 RAB40AL ITCH MEIOSIN ZIM2 RTN4RL1 TMEM132D TEX19 ERCC6L NR0B1 CAPS2 KIAA0232 IRX3 TEX12 C11orf86 SHE PRSS33 SLC7A9 TM9SF3 SAMD11 IGFBP1 SLC17A3
HAPLN2 CPLANE2 RIPOR1 SERTM2 DUSP16 HDAC4 PTGIR ISLR2 MYLK2 TRIM28 CER1 MYL10 SMIM42 NANOGNB FAS ARGLU1 GPRC5D EXOC3L1 PRDM7 SYPL2 GOLGA6L4 GPAT3 C2CD4B PLET1 SCNN1D
SMIM43 PRIM2 SPDEF CMTM1 BAAT RANBP3L PDE7A CLEC20A FAM90A1 CPO SMPD1 MCHR2 SLC22A9 GRM5 ITGA11 TRIM37 DTNBP1 ARSF SLC2A13 KISS1 SCYL3 MUC16 LRRC8E RSAD2 GPR83
SULT2A1 SFTPD SLC9B1 SDSL ADAM29 ANKRD53 SAPCD1 SLCO1B1 KIF12 PEAK3 FGFR1OP2 GAGE10 NLRP6 CDYL2 GRID2IP ADH5 PLCL2 RNF39 KTN1 SPINK14 ABCC2 LRRC73 SBSN TPCN1 GREM2
NEUROG3 OR2A14 MIER2 FAM177B GMFG TTC22 HBA1 P2RY11 PKD2L1 RAB5B ODF1 SIGLEC15 ANXA1 TGIF1 EPSTI1 NSMCE1 MT1A LRRC63 CTSS TMED6 CKAP5 ADCY5 PLGLB1 CNGB1 DRC3
POPDC2 MLN UBQLN3 FNDC11 MMP10 CSF1R FPGS WFDC13 TDRD1 NOP9 CNTNAP4 CORO6 NR2F2 MYEOV OTOA SHOC2 COL11A2 CD37 GRM6 EPPIN SS18 PRSS36 ACTA1 PSMF1 FAM209A
EGFL8 CCDC83 CYGB DMRTC1B SAP25 FBXL14 GRK7 LPAR5 HTD2 ATAD2
